CPC014 PC3 24H-s1176-10.0
Homo sapiens, Enrichr library LINCS L1000 Chem Pert

Set type: genes differentially expressed after treatment with a drug or compound
Resource: https://clue.io/

Up-regulated or higher (27):
ADH5 APBA1 ARID1A ARIH1 BMP10 CACNA2D2 CLDN15 CPNE6 CPOX CUL4B CYP51A1 DMWD DPT DYNC1LI2 EPOR ERG HBS1L ITGA2B LIMCH1 LMO4 LOC220594 MAP4K5 OLFML2B PAX8 PDE4DIP
SLC14A2 WASHC3

Down-regulated or lower (29):
- AP2B1 (adaptor related protein complex 2 subunit beta 1)
- BCLAF1 (BCL2 associated transcription factor 1)
- BLK (BLK proto-oncogene, Src family tyrosine kinase)
- CA4 (carbonic anhydrase 4)
- CALM1 (calmodulin 1)
- CAMSAP1 (calmodulin regulated spectrin associated protein 1)
- CDKN1A (cyclin dependent kinase inhibitor 1A)
- CES3 (carboxylesterase 3)
- CHRNA4 (cholinergic receptor nicotinic alpha 4 subunit)
- DDX3X (DEAD-box helicase 3 X-linked)
- DMPK (DM1 protein kinase)
- DUSP3 (dual specificity phosphatase 3)
- EHMT1 (euchromatic histone lysine methyltransferase 1)
- EIF4EBP1 (eukaryotic translation initiation factor 4E binding protein 1)
- GAP43 (growth associated protein 43)
- GM2A (ganglioside GM2 activator)
- HDAC6 (histone deacetylase 6)
- HFE (homeostatic iron regulator)
- IL22RA1 (interleukin 22 receptor subunit alpha 1)
- KXD1 (KxDL motif containing 1)
- LBR (lamin B receptor)
- LSR (lipolysis stimulated lipoprotein receptor)
- MAPKAPK2 (MAPK activated protein kinase 2)
- NTRK2 (neurotrophic receptor tyrosine kinase 2)
- RAB3A (RAB3A, member RAS oncogene family)
- RECK (reversion inducing cysteine rich protein with kazal motifs)
- RFC2 (replication factor C subunit 2)
- TP53BP2 (tumor protein p53 binding protein 2)
- TSPAN3 (tetraspanin 3)
